# Cell-essential genes in T24

Organism: Homo sapiens
Source: BioGRID ORCS
Library: Avana (CRISPRn, knockout, Cas9)
Format: Pool, negative selection
Genes scored: 17670
Analysis: CERES
Hit criterion: Score.2 (FDR) < 0.05
Study: Meyers RM (2017), PMID 29083409

To identify gene hits at an FDR < 0.05, ORCS estimated FDRs for the CERES Avana dataset using customized gold-standard positive and negative sets of genes. The custom positive set included genes essential in at least 90% of cell lines in both the CERES Avana dataset (PMID:29083409) and the 10 lines included in Bertomeu et al. (PMID:29038160). The custom negative set included genes essential in zero cell lines from one of the two datasets and in <=10% of the other dataset.

Hits (1892):
RPL23, TBC1D3C, YRDC, TXNL4A, PSMB3, EEF2, DBR1, POLR2L, FARSB, FAU, RAN, RUVBL1, ATP6V1B2, CCT4, SNRPD1, CDC123, PSMB4, MYC, LUC7L3, PSMD7, PSMD4, COPB1, ANKLE2, VPS25, ETF1,
PSMD14, VCP, CHMP6, RFC3, SOD1, CHAF1B, WDR82, PLK1, RPS20, LONP1, POLR3A, UTP4, PSMA3, PRELID1, LSM2, RACK1, SNRPF, SS18L2, NCBP2, RPL37, DDX55, MED11, SNRNP200, WEE1, POLR2I,
BUB3, EIF2S1, RRM1, ATP6V0C, PSMA1, XAB2, CPSF4, RRM2, RPL8, KPNB1, AARS1, SPC24, NIP7, PPWD1, DDB1, SARS1, YARS1, CCT3, RPP21, POLR2J, SF3B5, MED30, RPS9, CDK1, RPL11,
XRCC6, ZPR1, ANAPC11, DHX37, SNAPC1, PSMA2, CLNS1A, PSMA6, POLE2, RPL4, DPAGT1, PCNA, SBDS, SF1, SRSF7, SMU1, TRMT112, WDR43, KIF11, PRPF19, MAK16, RPS6, TBC1D3H, DDX41, RRP12,
PSMG4, NELFB, MTREX, POLR2A, RPL37A, DDX49, RNGTT, PRMT1, RBM8A, GINS2, DONSON, PSMB6, CIAO1, PUF60, CDC45, BUD31, RPS16, CDC16, SF3A1, POLR1C, THAP1, ALDOA, TARS1, EMC3, SRSF2,
WDR18, DTYMK, FBL, SRSF3, CDC23, YJU2, SYS1, RNPC3, PSMB5, PHF5A, SNRPE, PRPF31, U2AF2, RPS29, SNW1, TAMM41, SUPT6H, RPS15A, RFC2, GUK1, LTO1, PFDN2, RPL10A, INTS3, ATP6V1F,
LYRM4, WDR12, RPL32, AIRIM, GEMIN5, DDX56, POLR2B, SAP30BP, BRF2, PCBP2, INTS11, RUVBL2, COPA, HNRNPK, HEATR1, SF3B3, ATP1A1, LRR1, COPS6, RPAIN, TUBGCP2, PELP1, CDC5L, WDR75, RPL9,
XPO1, NUP43, TIMM10, SF3B4, TFRC, NARS1, MMS22L, MARS2, NCAPD3, ATP6V1A, SNRPB, SNRPD2, SNRPA1, PDRG1, HAUS5, TRRAP, DYNC1H1, CIAO3, PAFAH1B1, POP5, HAUS1, DAD1, POLR2E, DYNLRB1, RPS19,
UBTF, CDAN1, RPL12, GPN2, SDE2, SRSF11, COPG1, BIRC5, PSMC5, DNAJC17, LSM7, POLR1A, GSPT1, ALG2, COPB2, ISCU, SEC13, GINS1, ECT2, TOP2A, MCM7, SF3A2, RPL24, NOP2, RPL18,
CPSF1, SRBD1, RPS11, CMTR1, NUDT21, PRPF8, RSL1D1, NUP93, H3C15, YARS2, ZMAT2, MAD2L2, FOXD4, POLD3, NFS1, TBCB, FMC1-LUC7L2, SAE1, DHPS, RPP40, POLR3B, EIF3CL, SLC39A7, POLR3K, MASTL,
UTP15, MRPL33, NOL6, TRNT1, EIF3A, TIMELESS, RCC1, CDC7, MTBP, ORC6, PELO, SNAPC5, TRAPPC1, NCAPG, EIF3I, EIF5A, BUD23, PWP2, POLR3H, SMC2, RBM22, SPOUT1, ATP2A2, PPA1, RABGGTB,
TRAPPC3, PSMD3, PPP1R2, NACA, RPL5, ELOB, NOL10, SCAP, AFG2B, NUS1, RMP64, RRS1, ESPL1, DDX47, HIRA, TSR1, CDK7, TNPO3, EIF2B3, EIF3G, MARS1, CARS1, ELP6, NEDD8, CDC27,
LETM1, HSPD1, DCTN5, COPS5, NOP10, EIF3E, YKT6, PMF1, RNMT, TAF6, TMED7, CFAP298, CENPW, NOL9, HSPA9, CCT2, INTS9, CLTC, ALG11, USP36, RPS18, AFG3L2, CHMP2A, METTL16, CIAO2B,
MDN1, FNTB, SEPHS2, PLA2G10, SRP54, DYNC1I2, GGPS1, UBR4, EIF6, PSMD6, CHAF1A, NHLRC2, CENPK, QARS1, DTL, MMS19, POLR2D, ANAPC2, NUP133, CHD4, ACTR2, EIF3B, RPL27, PCBP1, SNAPC2,
ATP6V0B, CDC42, NOP58, RPS8, CWC22, SLC7A6OS, RPS17, PTPA, RACGAP1, UBL5, URB1, CHERP, BYSL, PHB1, NEDD1, NIFK, CDC20, ECD, MRPL21, PDAP1, NVL, PRIM1, ELP3, ELP5, RPL35,
GPN1, SAP18, CSNK2B, SFPQ, THOC7, VARS1, GEMIN6, GTF2A2, PSMA5, CENATAC, DHX33, PFDN6, DUT, MED8, SEC61A1, RPL26, CRCP, DNM2, MTPAP, WBP11, RPL19, ILF3, TRAPPC8, PPP2R1A, RPL14,
TBCC, PAXBP1, TUBB, PDCD2, CDT1, GRPEL1, PKM, PSMD13, SF3B1, FCF1, CDCA8, MTOR, KARS1, PI4KA, RPA1, MIS18A, SNAPC3, TUT1, EIF4E, WDR55, RPLP0, TARDBP, EXOSC4, TCP1, SENP6,
RSL24D1, ZBTB11, WDR74, RPS25, IMP4, ARL2, SF3A3, SNRNP35, EIF5, UTP20, BORA, PSMD12, RPS13, SMG1, SNRPC, PAK1IP1, POLR2C, PSMC3, MRPS21, DARS1, ACTL6A, TOP3A, NOP56, PDCD11, DHX8,
EIF4A1, RBM25, NCAPG2, PRPF38A, NCBP1, RBM17, NAA15, NDC80, WDR7, RPAP1, RPS27, PSMG2, OSGEP, PRC1, RPL7, CTCF, MCM5, HRAS, FEN1, MIS18BP1, U2AF1, DHDDS, KRR1, NUF2, GTPBP4,
RPL31, PGS1, TICRR, TAF8, PPP4C, CCND1, PSMA4, ACTR6, IMP3, NDOR1, RPS15, PPP1R8, RPL36, CNOT3, TXN, HAUS6, CCNA2, CIAPIN1, TFB2M, SNRNP70, SNRNP27, SUPV3L1, SMC3, WDR3, PMPCA,
NMD3, BRD4, GAPDH, MCM2, RPS12, CDK9, RPL27A, TINF2, MRPL57, NSA2, BANP, RPS14, SNRNP25, UBE2I, FERMT2, AKIRIN2, TRAPPC4, PPP1R12A, DNAJC9, ZNF830, SPC25, DPH3, SEH1L, H2BC11, NUP205,
COASY, UFM1, GINS3, TAF1C, TOMM40, ZMAT5, RPL7A, NCAPD2, COPZ1, RPL34, ELL, UPF2, RGPD6, EPRS1, MED26, NSF, UFD1, RPLP2, GARS1, TBL3, PSMG3, TAF5, SON, EXOSC8, SGF29,
RBM28, SHQ1, ZNG1B, TLN1, POLE, XRN2, COG3, SSRP1, TTC27, PABPC1, WDR77, COPS4, SUPT5H, RPS3, GNL2, CHMP5, RPL18A, ALG14, DDX54, ANAPC1, CHORDC1, HNRNPH1, MVK, RPL3, XPO5,
NOP9, RABGGTA, PRMT5, SMARCB1, RAD51D, RPA2, WDR5, SMG6, PSMC6, POP7, EIF2B2, MSTO1, WARS1, DDX10, BUB1B, MLST8, SNRPG, UBA2, EXOSC10, PSMC2, IARS1, HNRNPC, PPP2CA, UBE2N, PRPF38B,
BOP1, NUP85, ZNHIT2, SLU7, EIF3D, CENPN, MRTO4, SF3B2, TOMM22, PAM16, UTP3, NAA50, HARS1, RRN3, EEF1A1, LSM8, CRKL, TRAIP, RPL17, SACM1L, VMA22, MRPL10, CHEK1, PSMB2, KIF23,
PPAN, KTI12, RPS27A, RBM14, SMG5, SCD, ACTR1A, VPS41, NOC3L, TAF7, BMS1, ELAC2, TPX2, COPS8, AQP7, ARCN1, EIF4A3, UBE2M, RPL38, HYOU1, ADSL, SRSF1, PTCD3, RBBP5, PGD,
HDAC3, ATP6V1G1, COPS3, RAD21, INTS6, RAE1, BCLAF1, AARS2, ELP1, SYF2, RBM48, RPA3, PIK3C3, TXNRD1, STX5, MRPS23, NOC4L, NUP88, PSMD11, TTC4, HARS2, MCM3AP, ACTR8, EIF4G1, POLR1B,
CCDC59, PSMA7, LSM3, DOLPP1, ERCC2, CTU2, EEF1B2, UBA5, GTF2E1, ILF2, THOC3, CAPZB, EMC1, SNUPN, TARS2, RPS5, WNK1, GRWD1, WDR46, KCMF1, GTF2B, NUBP2, DDX51, MAGOH, NOTCH2NLA,
EMC7, ARIH1, SNU13, HSPE1, SMN2, RPS24, PPP6C, PTBP1, ERH, SMNDC1, ROMO1, MCM4, RPS28, MRPL43, GNB1L, POLD1, EIF3H, VPS28, DDOST, RPL13, RPN1, PFN1, SBNO1, MED4, WDR4,
NOP16, SUMO2, ARMC7, EFTUD2, PCF11, TRAPPC11, PTPN23, CHCHD4, EXOSC5, CNOT1, VPS33A, SRP14, WDR24, EP400, AURKA, GTF2H4, NUDT4, HSPA5, CPSF2, DOHH, BRIX1, ANKRD20A2P, GTF3A, POLR2G, EFL1,
KRI1, MRPS24, PMPCB, CDIPT, DCTN6, KAT8, TRIAP1, NAPA, PRPF6, CENPA, CLP1, IFITM3, RFC5, IARS2, CCT5, RPTOR, RBBP8, ADAT2, LARS1, KRABD5, TSEN54, DENR, RPP14, POLR1E, ZBTB35,
RPP30, MRPL18, XRCC3, MRPL39, DHX15, INTS4, CSTF1, TANGO6, TIMM44, IPO7, RPS3A, PRPF4, RPL23A, TOMM20, PCID2, RCL1, CKAP5, CFLAR, DDX18, ALG1, AP2S1, URM1, HSP90B1, POLR3C, TTI2,
ACTB, TFAM, DDX21, FAM86B1, ZC3H8, PTK2, PSMG1, SUGP1, EBNA1BP2, RNF4, NRF1, PRPF40A, CCNH, CMPK1, MVD, TBCA, THG1L, MPHOSPH10, OIP5, SMC4, RFT1, DDX27, KIN, SYMPK, EXOSC6,
EIF3M, DDX23, EARS2, RCC1L, TELO2, TUBG1, POLR3E, RPLP1, CDK2, MED6, STX18, PPP1R7, GRB2, RPL15, RPSA, SRRM2, DMAP1, ESF1, ISY1, FIP1L1, PPP1R15B, IK, RBBP4, NAT10, HNRNPU,
MRPS11, FARSA, GSTT2B, RIOK1, FARS2, SETD1A, NUP214, RTCB, HINFP, CINP, SSU72, EIF1AD, AURKB, RHOA, PYROXD1, DDX42, PABPN1, ATL2, ELP2, CACTIN, ELMO2, SRP72, PPA2, SREBF1, ATP5MF,
TMA16, NSMCE3, NUP62, SNF8, PSMD1, RTRAF, OR4F4, CCT8, AHCY, METTL14, NOB1, EIF2B1, ATP6V1E1, NRBP1, BRF1, EWSR1, EXOSC3, CRNKL1, BDP1, VPS51, HMGCS1, TICAM2, IPO9, PSMC1, TONSL,
AHCTF1, PLK4, MED17, SDHD, SRSF10, MOCS3, TPT1, SEPSECS, RPS2, CHMP7, YPEL5, USP5, CNIH4, NLE1, GPS1, SASS6, PFDN1, RARS2, NAF1, WDR1, HSPA14, EXOSC2, U2SURP, BCL2L1, POLR1H,
PREB, DNAAF10, VHL, COX17, RPN2, CEP43, NXF1, KIF18A, CUL2, RAD9A, EXOSC7, MBTPS1, COPE, ACSL3, SEC63, POLD2, RPF2, MED22, SLBP, RPF1, RNPS1, NSMCE1, PRELID3B, PSMD2, SART3,
RBM39, UPF1, PHAX, ANAPC4, KANSL3, CEP192, CCT6A, TPR, GOLGA8K, NCKAP1, ITGAV, GPX4, CDK11A, TSFM, WDHD1, MRPL4, TBCD, RTTN, GINS4, GPN3, CDC6, SRP9, RPS19BP1, LAMTOR4, MED1,
POLA2, MCM6, URI1, TRAPPC5, HECTD1, UBE2D3, TPI1, IFITM2, VMA12, NUTF2, VPS13D, LSG1, MRPS16, TEX10, GTF3C6, CSE1L, CUL1, ZNG1C, RBM19, SPCS3, SRFBP1, LINC03124, C19orf53, INTS14, CRLS1,
POLR2K, MRPL53, RIOK2, NRDE2, MRPS12, FBXO5, MST1, MAU2, KAT5, CCDC86, TUBGCP5, E4F1, GGTLC2, MRPS5, DPH2, MRPL54, MNAT1, ZNHIT3, TUBGCP3, HNF1B, UBA3, EIF3F, PPP1CA, ZC3H18, MED9,
SLC25A26, AAMP, NUDC, INTS5, EXOC4, RPL7L1, MRPL41, RPS23, MRPS6, CDC40, PSMB7, GNL3, PPARGC1B, EIF4B, DR1, LSM6, PAF1, AP2M1, MCM3, CYCS, DDX24, HNRNPL, SRP19, HEMK2, USPL1,
CHMP4B, INTS7, UBE2L3, HAPSTR1, HSCB, ARF4, SARS2, GTF2A1, CWF19L2, MFAP1, PSMB1, EXOSC1, TBCE, INTS1, TTI1, TAF6L, SRSF6, RPS7, RRP7A, THOC1, NCAPH2, BCAR1, PPP1R11, PKMYT1, LIMS1,
METTL3, ACTR10, DDX11, OSTC, SUPT16H, TSEN2, MRPL32, RAB6A, SART1, ADRM1, MRPL12, DPH6, MRPS34, HNRNPA0, RPAP2, PRPF3, XRCC5, DDX59, MAD2L1, METTL1, EP300, ABCF1, MEPCE, HMGCR, PPIL4,
TTK, KRTAP4-2, TUBGCP4, SFSWAP, USP8, SNIP1, PNPT1, CLSPN, ARL4D, MAT2A, MRPL14, TUBB8, RANGAP1, IPO11, PHB2, BRPF1, MRPS18B, RPE, MRGBP, NAA25, CDK4, RRP15, GEMIN4, PPP1R10, CTDP1,
METAP2, SCFD1, POP1, ZNF676, CEBPZ, HNRNPM, NFYC, COX7C, CDC73, VMP1, MIOS, FAM25G, ATP5F1D, STAMBP, PRRC2A, TAF1B, ANAPC13, TERF2, CDC37, PNO1, CDC25B, PPIA, GMPS, POLR3F, WWTR1,
CENPH, RBM42, RINT1, H2BC14, WDR88, ZBTB7A, CCAR1, FDPS, POLR1F, TMED2, YBX1, GEMIN7, ZNF816-ZNF321P, SEM1, HYPK, ZFC3H1, IPO13, UTP25, ST20-MTHFS, RBAK-RBAKDN, NELFA, SRRM1, ZNF492, NDUFAB1, GFM1,
729574, RRAGA, EEF2KMT, POLRMT, NCAPH, FAM133B, FDXR, MYBL2, PPRC1, ZNF407, TACC3, ISCA2, ATF4, ABHD11, CPSF6, ARPC3, TERF1, CTNNBL1, MCMBP, LARS2, GET3, ZNF236, FXN, CEP131, PWP1,
GMPPB, RPP25L, UFL1, RPL6, COG2, WDR83OS, POLR2F, INS, ATP5F1E, TGS1, NUCLEOLIN, CYB5B, PPP2R3C, ELOA3BP, MRPS22, STRAP, RPL28, CSTF3, PRDM10, RPAP3, STON1-GTF2A1L, NUP153, DICER1, PI4KB, CTR9,
SOD2, NPLOC4, DNAJA3, ABCE1, MRPL15, POLR2H, SPTLC1, PGAM1, RAD51, ZMYND8, POLG2, LSM4, MGAT1, TADA1, MED7, PSMC4, H2BC4, UQCRH, TOPBP1, RNASEH2A, VPS18, NHP2, CDCA5, PTPMT1, EMC4,
CCNK, ITGB5, AFG2A, LAMTOR2, YEATS2, NOL12, STIL, NPAT, GBF1, SGO1, HOXC10, KRTAP5-7, HAAO, NPIPA1, SNRNP40, TMEM240, YEATS4, BANF1, REV3L, OR11H1, UBR5, NDC1, DDX20, OPA1, NUP107,
VARS2, TIMM13, H2BC13, HJURP, RAC1, TADA3, RPS21, DYNLL1, SNRNP48, CREBBP, OR1D2, UROD, DDX39B, DCTN3, ARPC4, SPCS2, NCOA4, MOG, NUBP1, NBAS, MRPL34, DNAJC8, HAUS4, TBC1D3F, TSPYL5,
PLRG1, MYH9, YAE1, SDHAF1, ARHGEF7, VIRMA, SPRTN, COG8, ATP5F1B, DCTN2, SKA3, CHTF8, MRPL38, SEC61G, CHMP3, LTV1, NOM1, ZNF469, RAD51C, EIF2B4, DPPA5, ZNF253, NOPCHAP1, ALYREF, SRCAP,
UBA52, CHCHD1, ARGFX, OTOP1, MRPS9, MFN2, ATR, PNKP, MED24, MEN1, CCNB1, CMIP, AQR, EFR3A, VRK1, SLC35B1, ZCRB1, WDR70, NOL8, TRA2B, ATXN7L3, GLE1, TMEM258, BAP1, SELENOW,
ISG20L2, THAP12, KRT17, CRIPTO, CYP2A13, NAA20, ISYNA1, ELOVL1, VCL, BARD1, AGAP6, TEN1, GTF3C5, CDK6, DET1, TSC22D2, EEF1G, RUMY2, CPNE7, PMVK, SPDYE2, FAM32A, KRTAP10-9, TRMT5, NOLC1,
EIF4G2, MRPL45, URB2, TSEN34, MTRNR2L8, SRP68, PARS2, PXN, SPDL1, TKT, QRSL1, MRPS30, TIMM29, THAP11, LRPPRC, MYO1H, CPSF3, PDE4DIP, KATNB1, PYM1, ARMC6, MRPS35, PES1, NDUFB4, DSN1,
SURF6, GATC, GTF2E2, SNAPC4, SP2, RRP1, NUP155, RBMXL1, ORC3, SPNS1, EXOC8, ATG9A, DHX36, PDCL, DNM1L, PRKRA, MRPL16, EMC2, GOSR2, TADA2B, TUBA1B, MOK, MED18, DHX9, DPY19L2,
LCE1C, RAB18, LAMTOR3, UBE2G2, ATP6V1D, DNAJC11, SINHCAF, SKP1, COA7, C1D, ESS2, INTS13, RNF168, UBIAD1, WDR73, EDC4, PIK3R4, CLASRP, RNF41, UBC, RFFL, EPHX3, UBQLN4, POTEG, ARPC2,
ZNF687, ICE2, CACNB3, SNRPD3, TIMM22, RSRC2, CTBP2, TIMM23, GCN1, KLC2, DHFR, NUP98, ANAPC5, DNAAF5, POP4, EIF1, DHODH, CDH2, CNOT9, HSD17B12, EXOSC9, SETD2, HS6ST1, LRRC37A3, TTC1,
SIN3A, TRIT1, H2BC6, RIC8A, DDX19A, ALG1L1P, SUGT1, ARMH3, KANSL2, LSM5, ZNF468, NAE1, MIS12, SLMAP, ACIN1, TWNK, NSD1, STT3B, STN1, WTAP, MAX, PDCD5, CCP110, NFKBIE, DPPA2,
ANKRD11, ATRIP, UTP18, AK6, BUD13, LSM11, ABT1, POTEI, IPO5, XRCC1, MED28, SLC25A3, C19orf25, NPEPPS, RRAGC, MRPL9, BRD2, TP53RK, EDAR, PIP5K1A, NMT1, FNTA, OR2T29, ARGLU1, SPRING1,
MRPS14, NOL7, DRAP1, PNN, WDR25, LST1, WDR33, PALM2AKAP2, HOXD11, RNF8, SPATA31A6, MRPL27, TSLIG3B, PPP1CB, MRPL35, TRIM49C, ZNF217, NOP14, RTF2, TAF10, PSTK, DROSHA, ZNF442, WBP1, LARP1,
RTF1, BUB1, COX5A, MZT1, OGFOD1, PDPK1, SSB, ZNHIT6, VPS29, COG4, BRK1, XRCC2, NDE1, CXXC1, NELFE, ZWINT, NDUFB7, ILK, HAMP, NUP35, GTF3C4, MRPL3, RRP36, PRAMEF5, NDUFS5,
SLC3A2, FIS1, DDX1, RMND5A, PRORP, ORC1, KRAS, RNF40, FDX1, MRPL36, SDHC, GMNN, MRPS10, ARFRP1, FBP1, SLC7A5, POLR1G, PFDN5, MRE11, ANKRD52, EEFSEC, ORC4, RMI1, USP39, TUBA1C,
ASF1B, EMC6, H2AZ1, EIF3L, HLA-C, GNG3, ZNG1E, EEF1E1, DDA1, PCED1B, EGLN2, H2AC20, SSBP3, MYO15A, CCDC174, ERCC3, PCYT1A, ZFP90, NISCH, PPIH, TNPO1, POC1A, ENO1, RHOQ, FNBP4,
SCNM1, YJU2B, ZNF207, AURKAIP1, GFER, NFATC2IP, CNN2, FTSJ3, ZNF559, TAF4, TFIP11, PKN2, PCSK9, COG1, CYB561D2, CD2BP2, OR5K2, INCENP, UNC50, FAM120A2P, NBPF15, CAP1, NPIPA5, CCDC78, FLII,
STIMATE-MUSTN1, SEC62, SREBF2, EPOP, CFD, RGP1, TMSB10, XRN1, IMPDH2, KIF2C, CFDP1, C2orf68, INO80, TAF2, TOE1, VPS72, KLHL11, PARN, MRPL49, MRPS31, SNAP23, POU5F1B, EIF2B5, NPIPB5, DCPS,
RICTOR, SPTSSA, ZFP69B, CCT7, TAMALIN, CYBRD1, ACTR3, ZBTB17, PPY, RDH10, NUP160, GTF2H1, TESK1, TEAD1, GLRX5, RPL36AL, OR4F21, KDM2A, ATP6V1C1, TFPT, DPH1, CERCAM, SETD5, PRUNE1, GPAT2,
KMT2A, GOLGA6L1, TNNT2, TUSC2, JAZF1, SLC25A48, MYBBP1A, HAUS3, TFDP1, SRPRA, PCSK7, MRPL55, RPL41, DNLZ, KDSR, CADM4, GTF2H3, PRKAR1A, NUP54, OR2T33, HAUS8, OR3A3, PAGR1, CCDC107, NCOA5,
IFNA13, UBAP1, SAP130, CAMSAP2, KRTAP10-1, SMARCE1, SMC6, SLX9, PHF12, THUMPD1, C9orf78, YY1, DDX5, CFAP20, DOLK, XTBD1, STRIP1, PPIL2, ZW10, FITM1, PFDN4, TIMCC, RPL30, CENPT, USP37,
GTF2H2C, GAR1, PEF1, MED29, SCAF11, TTF2, GAK, TREML2, MRPL23, NELFCD, USP17L5, PPIE, HNRNPCL1, CENPC, LENG8, MRPL17, METAP1, STAT5A, MTERF4, CEACAM6, CTDNEP1, YJEFN3, PPIL1, RPL17-C18orf32, GPHRA,
CYC1, GTF2H2, DOCK7, DDX46, CHD1, PRAMEF6, NPY4R, CTC1, RSU1, AKR7A3, PPME1, CTPS1, KMT2B, MRPL19, HMGB1, OR6C6, EXOC3, PPP4R2, OTX1, SNRPB2, FBN3, MARK2, FOXD4L6, AQP10, KLF7,
HMGN2, HMGA1, PSAT1, ODR4, C1QTNF4, H1-4, NPM1, MRPL13, HOXA5, KDM8, CCDC9, PLGLB2, TWF1, NR2C2AP, LURAP1, ZNF284, VPS35, MRPS7, TM7SF2, MTRF1L, PGBDF, JMJD6, RELA, ATP5ME, DIS3,
CPAMD8, TUBA1A, MRPS27, SUPT20H, PDCD6, DPM2, GJA3, MANF, DIMT1, MED31, RFC4, DDX52, COQ2, COQ4, TOP1, C3orf38, RXRA, IRX3, TRIP13, APC, AMD1, INTS8, OR1E2, PF4, VCPIP1,
H2AC8, NOP53, TPM4, NDUFA11, NDUFB6, PITRM1, CDRT15P3, MRPL46, ALG8, EML2-AS1, AGO1, SKP2, GALP, KIF14, POLR3D, INTS15, KCNK4, C12orf56, UPF3A, B4GALT3, ITGA9, LIN54, OR2T5, SIVA1, ANAPC15,
SEC16A, SMC5, LLPH, FEM1A, RANBP2, FIMP1, NSMCE2, LPA, NDUFB8, THOC5, GLRX3, MAPRE1, CLCC1, MRPL20, HGS, NSL1, EPC2

Cells: T24 (Urinary Bladder Cancer Cell Line)
Setup: Timecourse, 21 Days
Phenotype: cell proliferation
